Gene list: BRD-K25226763
Species: Homo sapiens
Database: Harmonizome dataset LINCS L1000 CMAP Chemical Perturbation Consensus Signatures
Set type: small molecule perturbation
Association: gene-small molecule associations by differential expression of gene following small molecule perturbation
Measurement: gene expression by L1000 assay

Increased expression (243):
ZNF345, SERTAD3, RPS10, PCDHA2, PNRC1, ZNF423, FKBP15, IL1RAPL1, GLA, TRIB3, MARCHF3, ARMCX1, GPRASP1, LRCH1, ZNF394, RETN, TCEAL9, CCL20, ARPP21, INPP5A, CXCL10, SCGN, NAP1L3, GPC4, GPR85,
TXNL4B, LIN37, SLC7A9, BTG1, DNM3, SPP1, ZNF529, UBE2B, OSER1, FMO5, DAD1, TMEM135, RGS16, RNF19B, KIAA1549L, APAF1, DNAJC6, TAC1, STARD13, BNIP3L, RNF103, IFT20, DNAJB4, MYT1L, SEPTIN6,
SPRING1, MYOZ2, NECAP1, ZMYM5, BRCA2, STMN2, NKRF, SNAP91, WDR19, RB1CC1, GAP43, AKR1A1, ISCA1, COX6A1, GHITM, DUSP10, ALG13, SMG1, USPL1, CREG1, RSRC2, THSD7A, NXT2, RPL27, PRUNE2,
YRDC, PNP, ASPN, YPEL5, MGAT4A, RAD51AP1, ABHD17B, WAC, ARID4B, BLNK, H2BC3, HAND1, NR1H3, FGF12, OR2B2, TOPORS, IKZF5, IDI2-AS1, SSUH2, ELAVL4, FBXL14, APOBEC1, SCAI, GOT1, ABCB1,
SLC2A3, CDKL3, HBP1, ATP6V1E1, ASMT, TAC3, HPGDS, KCNMB4, MAPKAPK5-AS1, DMPK, MORF4L2, ENOX1, PTEN, CNGA3, CSRNP2, MAN1A1, SLC44A1, EPM2A, GPRASP3, AGTPBP1, CDK7, ALK, ACE2, ZMIZ1, FAR2,
IQGAP2, SMIM2, GABRA6, HMMR, DNAJC28, KCNJ14, MTMR14, PTTG1, SDS, THUMPD1, SAMD4A, STAG3, TAF9, JMJD1C, MOAP1, FRY, KMO, HNRNPH2, AMOT, SAP30L, E2F8, SLC12A2, PPP3R1, BNIP1, FHL1,
KIF1A, ZNF235, DDX3X, MED17, MMP9, CCRL2, BAG3, ABLIM1, UAP1L1, HBEGF, ALKBH1, UQCRH, CCNG2, SPINK1, PDP1, ADGRB3, LPAR4, DCAF6, ZBTB1, SLCO1C1, TNFSF9, NCAPG, OAS1, BMP2K, KIN,
ISCU, LAIR1, TIGAR, CALHM2, ZNF267, IDI1, SLC38A1, RHOH, SSTR2, ICAM1, HTR1E, GABRD, TEX14, DLX2, TSPAN7, KCNAB1, BBS7, ITPR1, AAK1, SLC25A38, PPP1R12A, GRM3, HSPA9, DGKB, RIT2,
FAIM2, NMNAT2, FEM1C, ATP5PD, PIK3R1, ARID3A, FAM13B, TBXA2R, ALDH2, RBBP6, IFI6, ERP44, ZNF222, ABCD2, ARMCX3, TTC33, BSN, HSPE1, TRIM24, JAKMIP2, TDRD7, PDHX, NUMB, CEP162, BPTF,
A2M, GIT2, NR2C2, HYOU1, PRG2, PDLIM3, PCF11, TAAR3P, PLA2G4C, CUL3, LILRB4, NR2C1, SULF1, TESK2, NR4A3, MEG3, POLR1F, LRRN3

Decreased expression (305):
AQP6, HROB, PPP1R26, SCNN1B, NAP1L4, ALDH3A1, GRIK4, PRKACA, CC2D1A, PANK2, GPAA1, YIPF2, GATA1, TEX261, PHF10, NLRX1, LCN1, AVP, FRS3, TOR3A, KCNE2, MRM2, NUCKS1, PTDSS1, POLR1E,
LBR, OR1F2P, DPH2, XPO6, ZNF358, OVOL2, LAPTM4B, CFAP46, OBP2A, AMHR2, STAMBP, TPSD1, MDC1, BMP8B, SOX21, FAAP100, STARD7, TBC1D5, XYLT2, POLA2, TAF6L, POLD2, NCKIPSD, U2SURP, PPP4R1,
KCNQ4, PARP3, PIWIL2, MPZL2, LRFN4, S100A2, C6orf47, MTHFR, DPAGT1, DCTD, EEF1AKMT2, SDC4, OXCT2, SSRP1, TRAM2, TRPC2, OTOF, EMX1, LALBA, PTPRU, GPR173, CA6, KLK11, RNF8, ANP32B,
KIR2DL1, NELFB, PRPF19, PTPN18, CRYBB3, MALL, EML3, TBC1D22A, AQP5, HEATR6, AKT1, DNASE1L2, CTNNA3, FANCG, CDC14B, PTPA, SPMAP2, ALPP, SKIC2, TTC4, CLUH, FANCE, KRT5, CD1A, RAD23A,
AP1M2, MYRF, ST3GAL4, ADGRB1, NUP43, STEAP1B, ST7L, RCC1L, FASTKD4, HGFAC, APOBEC3C, NAAA, LSM6, ODF1, RAD54B, TP73, UBOX5, SLC16A5, CD19, RAB11B, ERMP1, MUC1, FN3KRP, CR2, EFHC1,
USP39, EML2, FUT2, SNAPC2, PRPF31, CHRNB2, SCRN1, PDXK, GABRP, DNPH1, ABCF2, HCN2, PIGO, PFKFB4, CHST2, AANAT, UMPS, JPT2, SUMO3, CCDC33, TSN, RPS6KB2, POMZP3, ZNF324B, HLCS,
HNRNPD, PPIEL, CIZ1, DENND4B, SLC25A10, HCG9, IL13, RTL8A, SEC14L3, ANAPC1, PEX6, DRC11, DUS1L, ZNRF4, PRSS21, GFRA3, PCDHGA9, POU3F3, INTS5, ZMYM3, SMARCA5, DLEC1, CXCR3, TNFRSF13B, IPO9,
TMED1, ATXN3L, TRIP10, ARFRP1, C6orf15, BRD7, MTMR1, PDE7B, CCND3, PARP16, P2RY2, BARX1, IGFBP3, SPTBN2, FAM86B1, WNT4, TLX1, SCMH1, PROP1, EPN3, SPANXD, CENPB, ADH7, SCGB1A1, TSSK1B,
NPRL3, AP2M1, NFIC, PMAIP1, DPYSL3, SEMA3C, HCP5, ALDH3B1, DLX4, MKS1, UNC93B1, PRRX2, CFH, DNAAF8, TMPRSS6, STATH, ZFP36L1, MET, ENAH, CD1B, PLCB2, RECQL5, KANSL3, TCF12, S100A3,
TMEM134, PRKD3, GJA8, DRICH1, PHLDB1, BAZ2B, PDGFC, HGH1, HTR1D, RIN1, CD302, NPFFR1, OR2F1, KEAP1, GALE, ACSBG2, HNF1B, CSK, TRAPPC9, SOX14, CACFD1, NCAPD3, POGLUT1, FGF18, MYO19,
FNDC8, SMAD2, CADM3-AS1, ADCY3, TRPV4, CLBA1, CHRM4, NAT10, STK11, SYNPO, POTEKP, PDX1, GAS8-AS1, CYP2F1, WNT6, PLA2G2E, CD151, THAP12, NOTCH2, RABGGTA, OXT, NUDCD3, SIX1, PPIL6, ZMPSTE24,
CLN6, KCNK15, PRAMEF11, SP140, MUS81, DKK4, CCR6, CLEC4M, MAPK4, PDLIM2, KLK10, PTGES, PEX10, IL36A, TRIP6, C3orf36, PPDPF, TUBB6, PHKG1, IDH3G, DCPS, PPAN, CARM1, NPBWR2, RXRA,
DNALI1, TWF2, PKP3, KIFC3, TIMCC
